Organism: Mus musculus
Source: Enrichr library RNAseq Automatic GEO Signatures Mouse
Set type: genes differentially expressed between conditions of a GEO RNA-seq study

Up-regulated or higher (250):
Ppbp, Adck5, Pkm, Pde4b, Ppp1r18, Irf1, Gas7, Agtr1a, Ing4, Rell1, Fga, Trim12a, Pnp, Rfc3, Ifi47, Stra6l, Ubxn1, Birc3, Rgs11, Dynlt1b, Sdr42e1, Adh4, Saa2, Ctsl, Rnase4,
Dtx4, Zfp687, GM21833, Tnfaip2, Sat2, Trim34a, Wdr81, Sgk2, Pik3cg, Cfi, Kng1, Hsd3b7, Epdr1, Bpgm, Efna3, Ptprc, Dnajc12, Pzp2, Mrnip, Sort1, Enpp3, Sorbs3, Fgl1, Gsap, Mcu,
Cd300lb, Ifngr2, Cd9, Steap3, Lyz2, Hp, Crb3, Tmem62, Sphk2, Sumo3, Bmf, Rps16, Nucb2, Zfp524, Marveld2, Smpd5, Cyth4, Plekhg5, Lysmd4, Rhoc, Cpb2, Ctsc, H2bc6, Krt18, Ckmt1,
Mettl27, Arsg, Tjp3, Dnai1, Itih3, Rtn4rl1, Cdh17, Gpsm2, Serpinf2, Tymp, Fbxo6, Neurl3, Ap4m1, Nostrin, H1f2, Fas, Cfh, Cd207, Bloc1s3, Plek, Hsd3b2, Commd7, Mup13, Apobec1, Zfp775,
Cp, Tchh, Il4ra, Zfp385a, Junb, Enho, Spp1, Klf6, Ocln, Prkd3, Pid1, Bcl7c, B9d1, Hc, Fpr1, Med21, Gm5148, Atp8b1, Saa1, Chac1, Kyat1, Hdhd3, Cspg5, Sp140, Tmem176a,
Slc15a3, Nav2, C8a, Zmym6, Gm21988, Ang, Ly6c2, Tpst2, Mgat5, Snx24, Ctss, Phlda1, Cbs, Ddi2, Gm20537, Dyrk1b, B4galnt3, Mug3-ps, Hpx, Pde9a, Bco2, Eps8l2, Adgre1, Itga7, Tsc1,
Pop4, Dhrs7l, Frat2, Cks2, Atraid, Slc3a1, Mindy1, Rfx5, Cybb, Stom, Cxxc5, Hsd3b5, Serpina10, Flcn, Zfp593os, Tifa, Gtf2ird1, Itih1, Nfasc, Zc2hc1c, Tmsb4x, Pfn2, Mpeg1, Cirsr, Apex1, Rnf186,
Lbp, Slc8b1, Coro1a, Cd63, Nr1d1, Smim24, Nt5c, Wdr91, Fgb, Lasp1, Tmem140, Rgs2, Tspan14, Sco2, Magix, Relb, Nim1k, Coq8a, Csf1r, Hpgds, Socs3, Map3k8, Dnase2a, Cirbp, Cd52,
Serpind1, Smagp, Tonsl, Hsd17b2, 1810009A15Rik, Trex1, Fermt2, Pter, C9, Pla2g12b, Avpr1a, Trappc1, Lipc, Lrrc61, Golt1a, Elovl3, Sgsm2, BC025446, Pet100, H2ac18, Fgg, Ripor2, Cldn1, Gm15387, Slc41a2,
Lars1, Gclc, Rps28, Pigyl, Ncald, Cfb, Rnd1, Clcf1, Ldha, Pdia6, Zkscan3, Tmem51, Slfn2, Ifngr1, Crot, Atf5, Serpinb9, Haghl, Slc1a4, Fam25a, Castor2, Clec7a, Gm15746, BC004004

Down-regulated or lower (250):
Top1, Tada2b, Ankrd9, Trib2, Bysl, Ak2, Acot1, Tsr1, Gm14387, Fam47e, Aco2, Asl, Elovl6, Cry1, Simc1, Nfic, Cpt1b, Noct, Slc15a4, Cyp2a5, Lamc1, Gtpbp8, Vdac1, Ttc23, Erdr1x,
Gm14403, Rrp12, Cdk18, Igfbp5, Copg1, Acot7, Slc15a2, Fbl-ps2, Gstt1, Me1, Fasn, Pik3r1, Col27a1, Gm28661, Hmga1b, Polr2a, Gm7816, Slco1a4, Gm14288, G0s2, Scd1, Tkfc, Baz1b, Lingo4, Cyp26a1,
Nop2, Arf4, Acacb, Nomo1, Epas1, Zfp966, Bhlhe40, Por, Marveld1, Eeig1, Gsta4, Sbk1, Ndufa10, Nufip2, Dst, Smarca2, Mcrip2, Abca1, Cntfr, Mfsd2a, Phrf1, Ndufaf4, Slc25a10, Sec31a, Paqr7,
4833439L19Rik, Gm14421, Adgra3, Pdxk, Zc3h8, Urb1, Odc1, Gstt3, Ddo, Vac14, Tfrc, Pfkfb3, Tef, Pah, Alpl, Mbnl2, Hcn3, Cpsf6, Zfp106, Ptp4a1, Lrrc58, Fmod, Igfbp6, Slc37a4, Inmt,
Acaca, Aebp1, Pcyox1, Pklr, Srm, Dync1h1, Lpin1, Pgam1, Gpt2, Ogdh, Epha2, Prdx6, Lipg, Dnajb6, Fmo5, Cipc, Ass1, Slc17a8, Coq10b, Gpd2, Pcsk6, 1810055G02Rik, Usp2, Gm10053, Gm6741,
Ciart, Glrx5, Rbm15b, Fkbp5, Pex11a, Papss2, Nmrk1, Dusp6, Ddhd2, Bkgd, Abhd6, Rlf, Gm14494, Ces1d, Pdha1, Aifm2, Disp2, Pptc7, Pdcd11, Gde1, Rgs16, Olig1, Zfp750, Nat8f3, Aldoa, Acot2,
Idh3a, Acly, Rdh16, Plekha8, Slc25a47, Plin5, Tob2, Man2a1, Acad10, Wfdc1, Rorc, Dcun1d3, Lrpprc, Ddt, Spty2d1, Maco1, Gpi1, Pdk1, Gm14324, Homer2, Tnxb, Wipf3, Slc5a6, Ywhag, Nhlrc2,
C1qbp, Thrsp, Fbxo33, Cemip2, Ldlr, Per2, Slc25a29, Bri3, Lman1, Noa1, Nat8f5, Pctp, Zcchc14, Tbrg4, Acot3, Eno1, Brd1, Cyp2c55, Wee1, Gm13461, Upk3b, Ppp1ccb, Reep6, Pltp, Gpat4,
Serp1, Ppp1r15b, Ankrd33b, Rabl6, Gm9755, Nolc1, Ak4, Frmd4b, Fitm2, Tbc1d8, Nat8, Pdk2, Tgfbr2, Zfp445, Ppp1r3b, Upf1, Rrm2, Tsku, D5Ertd579e, Parp16, Aldh3a2, Lrp4, Dclre1a, Paip1, Nrg4,
Fads1, Zfp970, Angptl8, Pprc1, Flnb, Aldh5a1, Cad, Slc16a5, Tcim, Chd7, Acaa1b, Gfm1, Phb2, Pcdh18, Slc20a1, Usp36, Sfpq, Polr1a, Hspa2, Map3k5, Atp6v0a2, Eci1, Slc25a37, Fmo2

Set: Genome-Wide Maps Alkaline Sphingomyelinase GSE128349 1
Study: GSE128349
